Able Endotheliocytes Cultivated Electrospun GSE123045 2
Homo sapiens, Enrichr library RNAseq Automatic GEO Signatures Human

Study: GSE123045
Set type: genes differentially expressed between conditions of a GEO RNA-seq study

Up-regulated or higher (250):
AC110615.1, AL513523.1, AL513523.2, ANTKMT, AQP1, ARL2, ATG7, ATP5F1D, ATP5MC2, ATP5MJ, ATP6V1F, BACC1, BAD, BBLN, BLOC1S1, BRF2, BSCL2, BTF3, C12orf57, C1orf21, C1QTNF5, C2CD4B, CAMLG, CCDC159, CCDC85B,
CDRT4, CEMP1, CHMP2A, CITED4, CLDN5, CMKLR1, COA3, COMMD6, COPS9, COX4I1, COX5B, COX6B1, COX7A1, COX7C, CPXM1, CRYAB, CTB-63M22.1, CUEDC2, CUTA, CXCR5, DCN, DHRS4L2, DNAJC4, DUSP4, ECSIT,
EDF1, EEF1G, EGFL7, EIF3E, EIF3F, EIF3K, ELOB, ENTPD1, EVA1B, EXD3, FAM174C, FAM89B, FBXL15, FCGRT, FDFT1, FKBP2, FO538757.1, FTH1, FTH1P7, FTL, GABARAP, GDF3, GPX1, GSTO1, HEBP2,
HINT1, HMOX1, HOXB7, HSD17B14, HSPB1, HTR2B, IAH1, ID1, IER5L, IFI27L2, IGBP1, IGFBP4, INKA1, LAGE3, LAMTOR4, LDB2, LMO2, LY96, MAP1LC3A, MCRIP1, MDK, MFAP2, MGP, MRPL23, MRPL34,
MRPL53, MSMO1, MTRNR2L10, MTRNR2L11, MTRNR2L6, MVD, MYZAP, NACA, NAP1L1, NAXE, NBDY, NDUFA11, NDUFA13, NDUFA3, NDUFB1, NDUFB11, NDUFB7, NFKBIL1, NICOL1, NME3, NOP53, NOSIP, NPC2, NSUN5P2, NUDT14,
PFDN4, PFDN5, PGLS, PHPT1, PSMB3, RAB13, RACK1, RAMP2, RASD1, RHOD, RNASE1, RNF181, ROCK1P1, ROMO1, RP11-434D12.1, RP11-466H18.1, RP11-641D5.1, RPL10, RPL10A, RPL11, RPL12, RPL13, RPL13A, RPL14, RPL15,
RPL17, RPL18, RPL18A, RPL19, RPL23, RPL23A, RPL24, RPL26, RPL27, RPL27A, RPL28, RPL29, RPL30, RPL31, RPL32, RPL32P29, RPL34, RPL35, RPL35A, RPL36, RPL36A, RPL36AL, RPL37, RPL37A, RPL38,
RPL39, RPL3P4, RPL5, RPL7, RPL7A, RPLP2, RPP25, RPS11, RPS12, RPS13, RPS14, RPS15, RPS15A, RPS16, RPS17, RPS18, RPS19, RPS2, RPS20, RPS23, RPS23P8, RPS24, RPS25, RPS27, RPS27A,
RPS27L, RPS28, RPS29, RPS3, RPS3A, RPS5, RPS8, RPS9, SAT2, SCAND1, SDR39U1, SELENOH, SHC2, SIGIRR, SLC25A6, SMDT1, SMIM11, SMIM26, SNRPD2, STAP2, STARD10, TIMM9, TIMP1, TIPE3, TM7SF2,
TMEM219, TMEM256, TMEM258, TMEM54, TNFRSF4, TNFSF12, TPGS1, TPT1, TSC22D3, TSPAN7, TSR3, UBA52, UBXN1, UQCC2, UQCRB, UQCRQ, USE1, UXT, VEGFB, VIPR1, VPS28, ZACN, ZNF219, ZNF358, ZNF581

Down-regulated or lower (250):
ABCA1, ACSL4, ACTN4, ADAM17, ADAM9, ADAMTS18, ADGRG6, AFAP1, AFF1, AFF4, AGPS, AHCTF1, AHNAK, AHNAK2, AJUBA, AKAP12, AMOTL2, ANAPC1, ANKRD1, ANKRD50, ANKRD52, ANLN, ARHGAP11A, ARHGAP29, ARHGEF28,
ARSJ, ASAP2, ASF1B, ASH1L, ASPM, ATAD2, ATP11A, ATP13A3, ATP2A2, ATXN1L, AURKA, AURKB, BCL9L, BDP1, BMP2, BMP4, BRIP1, BUB1, BUB1B, CAD, CBL, CCN1, CCN2, CCNA2, CCNB1,
CCNB2, CCNF, CDC20, CDCA8, CDH2, CDK1, CDK6, CENPE, CENPF, CEP55, CIP2A, CKAP2L, CKAP5, CLSPN, CNOT1, CRIM1, CRYBG3, DAG1, DCBLD2, DDX21, DEPDC1, DHFR, DIAPH3, DLGAP5, DYNC1H1,
ECT2, EIF4G1, EMC1, EP300, ERV3-1, ESPL1, EXT1, FANCI, FAT4, FBN1, FLNA, FLNB, FLNC, FNDC3B, FOXM1, FRMD6, GBP1, GCN1, GTF2I, GTSE1, HEATR1, HEG1, HELZ2, HIVEP1, HJURP,
HMCN1, HMMR, HNRNPUL2-BSCL2, HTR1B, HYOU1, IFIT1, IFIT3, IGF2R, INCENP, IQGAP1, IQGAP3, ITGB3, ITSN1, KANK1, KAT6A, KIF11, KIF20A, KIF22, KIF23, KIF2C, KIF4A, KIFC1, KIRREL1, KMT2A, KNL1,
KPNB1, LDHA, LMAN1, LMNB2, LUZP1, MAD2L1, MAP4, MARCHF4, MCM4, MCM5, MFAP3, MICAL2, MIDEAS, MKI67, MRTFB, MT-ND4L, MX1, MYBL2, MYH9, MYOF, NCAPD2, NCAPG, NCAPG2, NCEH1, NCOR2,
NDC80, NEK7, NF2, NLGN1, NOMO1, NOMO3, NR2C2, NSD1, NTN4, NUSAP1, OAS3, PALM2AKAP2, PARP4, PBK, PDGFB, PDPK1, PFAS, PFKP, PKD1P1, PLAGL1, PLEC, PLK1, PLOD2, PLSCR4, PLXNA2,
POLR1A, POLR2A, POM121, PRC1, PRKDC, PRPF8, PRR11, PTPN11, PTPRB, PTPRF, PTTG1, PXDN, RACGAP1, RFLNA, RNF144B, RNF169, RP11-1035H13.3, RRM2, RSAD2, SACK1D, SACS, SAMD4A, SCN8A, SEC23A, SEC24A,
SEL1L, SGO2, SHCBP1, SKA1, SKA3, SLC2A1, SLC7A1, SMC1A, SMC2, SMC4, SPAG5, SPEN, SPOCD1, TACC3, TAOK1, TASOR2, TEAD1, TFRC, TGFB2, THBS1, THSD4, TINAGL1, TJP2, TK1, TLN1,
TNC, TOP2A, TPX2, TRAM2, TRIM25, TRIO, TRIP13, TROAP, TUBA1B, TUBB4B, TVP23C-CDRT4, UAP1, UGGT1, UHRF1, USP53, UTRN, VCL, YPEL2, ZBED6, ZC3H7B, ZC3HAV1, ZNF117, ZNF609, ZNFX1, ZWINT
